Organism: Homo sapiens
Source: Harmonizome dataset LINCS L1000 CMAP CRISPR Knockout Consensus Signatures
Set type: gene perturbation
Association: gene-gene associations by differential expression of gene A following perturbation of gene B
Measurement: gene expression by L1000 assay

Increased expression (250):
HSPA1A, ASNS, CHAC1, SERPINB2, CHIC2, SLC38A1, PHACTR2, CXCL1, S100A8, S100A9, AMOTL2, PDGFC, PLK2, CRYAB, ARHGAP29, CFB, GREM1, HSPA6, LCN2, PPP1R15A, RND3, CCL20, CXCL11, KRT19, MBL2,
PRKAR2B, PLOD2, SC5D, CITED2, DYNLL1, THBS1, PXDC1, MSRA, PLCB1, STC2, DNM1L, GADD45A, CNN3, ANXA1, GRB7, ANXA3, G0S2, HDAC9, YBX3, ACKR3, PLAU, H2AC8, MCTP1, KRAS, HSPB1,
CREB1, ENPP4, TSPAN12, MMP10, WASF1, PPIC, IFRD1, TES, RNASE1, PTP4A1, CSTA, TUFT1, IFI44L, MYC, DDIT3, MFAP5, BAZ2B, LRIG1, MMP7, FADS3, NOX4, TARS1, BIK, BAG2, CRY1,
INHBA, VTCN1, ANKRD28, TOX3, SAMD4A, KANK1, SPOCK1, GARS1, SOD2, NXN, PEA15, STK38, TIPARP, FBXL5, DUSP10, NPTN, H2AC6, TMEM267, PERP, PTK2, SMURF2, TCEAL9, TNFRSF12A, S100A14, CXCL8,
RIT1, CCDC92, DDAH1, PCCB, EMP1, TRIB3, DLG1, GALNT3, CCN3, ITGAM, STK26, RHOB, SLC38A2, CLGN, AKR1C2, TNFAIP6, ARMCX1, TSC22D2, CLEC3B, INPP4B, CD9, SYNE1, HSPA2, RAI14, AZU1,
MARS1, FRY, GALNT1, MNDA, RNF167, RRS1, WASHC4, CEBPG, TACSTD2, UGCG, H1-2, MARCHF7, USP18, EIF2AK3, IFI6, SPART, IPO13, PPP1R3C, FGL2, AHNAK2, EFEMP1, RASA1, FRMD4B, COL11A1, YPEL5,
ARL8B, TLN1, REG1A, SLC7A5, WTAP, SLC19A2, WSB1, KRT23, MAP2K1, WASL, IRS2, ANKRD10, LARP6, RAP1GAP2, CD55, HSPH1, AGAP1, ASS1, PLAT, GUCY1B1, ARGLU1, COMP, SGMS1, PLBD1, LDLRAD4,
CEL, COBLL1, H2BC12, RORA, ANKRD12, DDX3X, RTN2, SORT1, RGS2, ALOX5, GCA, PDLIM4, PPL, CXCL3, NAV3, OSBPL10, TSPAN7, ZHX2, MAGEB2, DAPK1, RALA, NOTCH2, KRT7, SLC25A13, EVI2A,
KHDRBS3, MBNL2, PIEZO1, VNN1, YWHAH, GLS, UXS1, ASAP2, OGT, PICALM, GFOD1, TCTA, SULF1, AKAP9, SLC7A1, KLK6, PTPRD, GLIPR1, DNAJB6, SMPDL3A, PTK2B, DSE, INPP1, CLDN1, RNASE2,
PLAAT3, CRISP3, NEAT1, MYO6, COMT, ZNF83, GABRP, SERPINB8, USP32P2, ACSL1, PRSS8, RNF19B, ACVR1, RNF146, CDH6, CXCL10, EXT1, NFE2, GTPBP2, CDC37L1, RARRES2, RCAN2, KLF9, CLCN4, RAD23B

Decreased expression (249):
DLK1, ID1, C7, MYH11, SFRP1, PLK1, DPYSL3, PPARG, BAMBI, EEF1A2, ASF1B, TFF1, LIG1, HPGD, TSPAN8, HBB, KIF20A, COQ8A, TMEM255A, CCL21, METRN, IMPDH2, FCGBP, NTS, GOLM1,
SHCBP1, TFF3, HOPX, AKR1B10, TYRP1, CGA, OXA1L, HEY1, SRPX, MYBL2, CDH1, TMSB15A, SFTPA2, RPS6KA1, TPX2, MAGEA3, COL9A3, EPRS1, FGFR3, EGR2, CSTB, ACTA2, CH25H, CYB561, PTCH1,
SIRT3, FGFR1, ARID4A, TOMM34, OPHN1, CRABP1, ADAT1, FAM162A, DMD, DMAC2L, PDE4B, PRDX2, AUTS2, FABP7, PRKD3, ERGIC3, RPN2, ASCL1, EDN3, CHKB, MATN2, SLC26A2, BACE2, MT1H, COL6A2,
RNASEH2A, MUC5B, ENPP2, NDNF, KRT1, LAGE3, PTPRN2, SYNE2, MARCKSL1, LAMP5, DSG1, SERPINA3, CCND1, HYOU1, GM2A, GINS2, CNN2, ALDOC, FERMT1, GREB1, TDP1, SPARC, A2M, COL6A1, PXMP2,
POPDC3, XPO7, LGALS3BP, RFX5, GATD3, HMGCS2, ATP10B, TCTN2, DIRAS3, ALDH5A1, SFTPB, RUNX3, GTSE1, EIF3I, CRYBG1, GPX2, RAB11FIP1, KIF3B, APOBEC3B, CA12, SCD5, MANF, LAMP3, MLPH, SLC6A8,
SPARCL1, ADD3, UBL4A, COX4I1, EMILIN1, BIRC5, UBE2C, LEFTY1, NAAA, RRM1, CYTIP, NR2F6, ID3, DCHS1, TTC3, SMARCD2, ZNF217, CENPF, LRRN3, SLC37A4, CCR5, SNAP25, MARCKS, PADI2, CXCL12,
EIF3K, TLCD3A, IL27RA, SNRPA, NCAPD3, DGLUCY, ETFB, MT1HL1, SPINK5, AK4, CDC42EP4, IRF4, COCH, IGFBP2, BHLHE41, EGR3, VWF, USP13, HELLS, SMCO4, CTSH, THYN1, B3GNT1, BTG2, IL13RA2,
DDB2, LAMA4, GUCY2C, TFDP1, NEBL, MIA, SSR4, MTUS1, NTRK2, PEBP1, DCTD, IGFBP4, ITGB7, IRAK1, CPNE1, SPR, DHTKD1, GLB1L2, P4HB, CDCA3, WNT4, BTNL8, DDHD2, MRC2, TUBB2A,
STMN1, MCM2, AHCY, ALDH1A2, IKBKE, ZMYND8, NUSAP1, CETN2, CPT1A, PAFAH1B3, FBXO2, NSG1, POLD1, ALCAM, SFTPC, ADO, PRKCA, MSH6, STEAP3, ADCY3, ATOX1, FBL, GINS3, KARS1, EXO1,
DEPDC1B, PODXL, H1-10, POLE2, ADGRE1, OLFM1, ANXA6, ORC1, MAGEA12, ELAPOR1, TRIP13, MRPL17, SEC14L1, PIMREG, GPR171, ACTG2, NKX2-1, SELENBP1, CSE1L, HMGB3, STAT3, LRP4, SLC67A1, PSMA7

Gene set: ASXL1
additional sex combs like transcriptional regulator 1. This gene is similar to the Drosophila additional sex combs gene, which encodes a chromatin-binding protein required for normal determination of segment identity in the developing embryo. The protein is a member of the Polycomb group of proteins, which are necessary for the maintenance of stable repression of homeotic and other loci. The protein is thought to disrupt chromatin in localized areas, enhancing transcription of certain genes while repressing the transcription of other genes. The protein encoded by this gene functions as a ligand-dependent co-activator for retinoic acid receptor in cooperation with nuclear receptor coactivator 1. Mutations in this gene are associated with myelodysplastic syndromes and chronic myelomonocytic leukemia. Alternative splicing results in multiple transcript variants. [provided by RefSeq, Sep 2009] (NCBI Entrez Gene Database, 171023)
Link: https://ncbi.nlm.nih.gov/gene/171023
